Gene list: CPC006 HCT116 6H-BRD-K73261812-10.0
Species: Homo sapiens
Database: Enrichr library LINCS L1000 Chem Pert
Set type: genes differentially expressed after treatment with a drug or compound
Resource: https://clue.io/

Up-regulated or higher (67):
COL11A1, CDC14A, ASRGL1, REX1BD, ATAD2, FAM234B, CA14, APEH, CRLF2, CDHR1, GAPDH, KAT8, AASS, ZWILCH, CRYGB, ERLIN1, ATP2B3, ADRA1A, FOXG1, PRCP, IL16, ASB4, CCL25, FLJ42627, APMAP,
GOLPH3L, ZWINT, MIR9-1HG, DYRK1B, CD33, TAOK2, STX1A, ETV5, B9D2, ATP11B, C11ORF48, CCDC59, GREM2, FBXL12, MNAT1, CROCC, ACO2, C11orf71, CRY2, DPT, ERG, GRAMD1B, ADH5, ACSBG1, NAV2,
PKP3, SNCA, ASMTL, GYS1, MOCS2, BNIP3L, KIRREL1, CDC14B, UBQLN2, JUN, PDE6G, C2CD5, CUL9, FAM162A, TRIM13, RPA2, HEY1

Down-regulated or lower (58):
- PHGDH (phosphoglycerate dehydrogenase)
- DUSP3 (dual specificity phosphatase 3)
- MRPL24 (mitochondrial ribosomal protein L24)
- ANGPT2 (angiopoietin 2)
- CCDC81 (coiled-coil domain containing 81)
- CDO1 (cysteine dioxygenase type 1)
- DHRS2 (dehydrogenase/reductase 2)
- KDSR (3-ketodihydrosphingosine reductase)
- GAS8-AS1 (GAS8 antisense RNA 1)
- NRG1 (neuregulin 1)
- AIMP2 (aminoacyl tRNA synthetase complex interacting multifunctional protein 2)
- GNAS (GNAS complex locus)
- DFFB (DNA fragmentation factor subunit beta)
- KCNJ12 (potassium inwardly rectifying channel subfamily J member 12)
- BTBD3 (BTB domain containing 3)
- BBX (BBX high mobility group box domain containing)
- OGDH (oxoglutarate dehydrogenase)
- CTSD (cathepsin D)
- EIF1AX (eukaryotic translation initiation factor 1A X-linked)
- RNMT (RNA guanine-7 methyltransferase)
- EML3 (EMAP like 3)
- CYLD (CYLD lysine 63 deubiquitinase)
- ACTL7A (actin like 7A)
- ARSD (arylsulfatase D)
- NPAS1 (neuronal PAS domain protein 1)
- ANK2 (ankyrin 2)
- CACNB2 (calcium voltage-gated channel auxiliary subunit beta 2)
- ALDOA (aldolase, fructose-bisphosphate A)
- CDK16 (cyclin dependent kinase 16)
- ATP1B1 (ATPase Na+/K+ transporting subunit beta 1)
- PRDM2 (PR/SET domain 2)
- HADHA (hydroxyacyl-CoA dehydrogenase trifunctional multienzyme complex subunit alpha)
- DECR2 (2,4-dienoyl-CoA reductase 2)
- IARS2 (isoleucyl-tRNA synthetase 2, mitochondrial)
- CDC5L (cell division cycle 5 like)
- NPR2 (natriuretic peptide receptor 2)
- AIM2 (absent in melanoma 2)
- GABRR2 (gamma-aminobutyric acid type A receptor subunit rho2)
- CTNND1 (catenin delta 1)
- DPY19L2P2 (DPY19L2 pseudogene 2)
- LHX1 (LIM homeobox 1)
- FZD7 (frizzled class receptor 7)
- DICER1 (dicer 1, ribonuclease III)
- TLE1 (TLE family member 1, transcriptional corepressor)
- NQO2 (N-ribosyldihydronicotinamide:quinone dehydrogenase 2)
- ANKRA2 (ankyrin repeat family A member 2)
- KNOP1 (lysine rich nucleolar protein 1)
- CNIH1 (cornichon family member 1)
- ALDH9A1 (aldehyde dehydrogenase 9 family member A1)
- CCR3 (C-C motif chemokine receptor 3)
- NR4A2 (nuclear receptor subfamily 4 group A member 2)
- ARID3B (AT-rich interaction domain 3B)
- KLHL21 (kelch like family member 21)
- CDK10 (cyclin dependent kinase 10)
- PPP2R5D (protein phosphatase 2 regulatory subunit B'delta)
- CLEC1B (C-type lectin domain family 1 member B)
- DNPH1 (2'-deoxynucleoside 5'-phosphate N-hydrolase 1)
- ECEL1 (endothelin converting enzyme like 1)
